Genes Down-Regulated In Influence Of Hdac4 Reduction On Expression In 15 Wk WT Mice GSE38219
Homo sapiens, Enrichr library HDSigDB Human 2021

Study: GSE38219
Set type: gene signatures collected for Huntington's disease research
Resource: https://www.hdinhd.org/

Genes (1868):
AASDHPPT, ABCD2, ABCE1, ABHD1, ABHD18, ABHD3, ABI1, ABI2, ABL1, ABRAXAS1, ACAA2, ACAD11, ACAD8, ACADL, ACAP2, ACBD3, ACBD4, ACLY, ACOX1, ACOX3, ACSL3, ACTR1B, ACTR6, ACVR1, ACYP2,
ADAM10, ADAR, ADARB1, ADARB2, ADAT1, ADAT3, ADD1, ADD3, ADGRL4, ADH5, ADHFE1, ADNP, ADORA2B, ADSS2, AEN, AFG3L2, AGBL3, AGBL4, AGFG1, AGK, AGO3, AGPAT1, AGPAT5, AHCTF1, AIM2,
AIMP2, AK3, AK4, AK4P3, AK5, AKIRIN2, AKR1B10, AKR1B15, AKT3, ALDH18A1, ALG12, ALG14, ALLC, AMACR, AMIGO2, AMN1, AMOTL1, ANAPC1, ANAPC10, ANGEL2, ANKIB1, ANKMY2, ANKRD10, ANKRD11, ANKRD12,
ANKRD24, ANKRD40, ANO3, ANXA7, AP1AR, AP1G1, AP2A2, AP3M1, AP3S1, AP3S2, AP4S1, AP5M1, APAF1, APC, APCDD1, API5, APIP, APLP2, APOOL, APPBP2, ARAF, ARB2A, ARCN1, AREL1, ARF1,
ARF3, ARF4, ARFGEF3, ARHGAP15, ARHGAP21, ARHGEF9, ARL13B, ARL14EP, ARL15, ARL16, ARL2BP, ARL5A, ARL6IP5, ARL8B, ARMC6, ARMC8, ARPC1A, ARPC4, ARPP19, ARSB, ASAH1, ASB13, ASB8, ASF1A, ATF2,
ATF7IP, ATG4A, ATG5, ATL2, ATM, ATP11B, ATP13A5, ATP1B2, ATP2A2, ATP2B2, ATP2C1, ATP5MC2, ATP6V0A1, ATP6V0A2, ATP6V1B2, ATP6V1C1, ATP8A1, ATRN, ATRX, AXL, AZIN1, B2M, B3GALT1, B3GALT6, B3GNT2,
B3GNT9, B4GALT2, B4GALT4, BAALC, BABAM2, BACE1, BAZ1B, BBS4, BCAP29, BCL10, BCL2L2, BECN1, BET1, BHLHE41, BICD2, BLOC1S3, BLOC1S6, BLZF1, BMP2K, BMPR2, BNIP2, BORCS7, BPGM, BPNT2, BRAF,
BRAP, BRCC3, BRD8, BRMS1L, BTBD10, BTF3, BTF3L4, BZW1, C1GALT1, C1QL3, C1S, C8orf44-SGK3, CA1, CACNA1D, CACNA2D1, CACNB2, CACNG3, CACUL1, CAD, CADM2, CALB1, CALM1, CALM2, CALM3, CAMK2A,
CAMK4, CAMKK1, CAMKK2, CAMSAP2, CANT1, CANX, CAPN15, CAPN7, CAPRIN1, CAPZA2, CAPZB, CASK, CASP6, CAT, CCBE1, CCDC126, CCDC18, CCDC71L, CCDC85A, CCDC88A, CCDC97, CCNDBP1, CCNG1, CCNG2, CCNH,
CCNT2, CCNY, CCNYL1, CCNYL2, CCNYL3, CCT6A, CD24, CD47, CDC23, CDC27, CDC37L1, CDC40, CDC42, CDC73, CDCA3, CDCA7L, CDH10, CDH13, CDH16, CDH2, CDH7, CDH9, CDIP1, CDK12, CDK14,
CDK16, CDK7, CDKN3, CDS2, CEBPD, CEBPZOS, CELF1, CELF2, CEND1, CEP170, CEP83, CETN2, CETN3, CFAP20, CFAP36, CFLAR, CHAC2, CHCHD3, CHEK1, CHIC1, CHMP1B, CHMP1B2P, CHMP2B, CHN1, CHP1,
CHPT1, CHRDL1, CHRM3, CHST10, CHST2, CHTOP, CHUK, CIAO2A, CIAO2B, CIART, CKAP5, CKS1B, CLCN7, CLDN10, CLDND1, CLEC5A, CLIC4, CLIP1, CLIP3, CLK4, CLNS1A, CLP1, CLSTN1, CLSTN2, CLVS1,
CMC1, CMC4, CMPK1, CMTM3, CMTM5, CMTR1, CNMD, CNN3, CNNM3, CNOT2, CNOT7, CNTRL, COA6, COA8, COG1, COL11A1, COMMD1, COMMD3, COMMD6, COMMD8, COPG1, COPS2, COPS7A, COQ10B, CORO1C,
COX15, COX16, COX18, CPD, CPEB2, CPEB4, CPNE1, CPNE3, CPQ, CRACD, CRBN, CREBZF, CRIPT, CROT, CRPPA, CRYZL1, CS, CSMD1, CSNK2A2, CSRP1, CTBS, CTNNB1, CTSB, CTSK, CTSL,
CTSO, CTSV, CTTN, CTTNBP2NL, CUL3, CX3CR1, CXADR, CXXC1, CYB5A, CYB5R3, CYCS, CYLD, CYP20A1, CYP2D6, CYP2D7, CYTH1, DALRD3, DAP, DARS1, DBH, DBI, DBP, DCAF8, DCK, DCLK1,
DCTD, DCTN4, DCTN5, DCUN1D1, DDAH1, DDIT4, DDIT4L, DDR1, DDX18, DDX3X, DDX3Y, DDX4, DDX46, DDX5, DEGS1, DGAT2, DGCR2, DGCR8, DHODH, DHX8, DIMT1, DIPK2A, DIS3, DIXDC1, DLAT,
DLC1, DLD, DLG1, DLG2, DLG4, DLGAP1, DMAC2L, DMD, DNAAF9, DNAJA2, DNAJA3, DNAJB4, DNAJB6, DNAJC10, DNAJC14, DNAJC18, DNAJC19, DNAJC24, DNAJC3, DNAJC6, DNAL1, DNM1L, DNM2, DNPH1, DOCK4,
DOCK9, DPH5, DPM1, DPP8, DR1, DRAM2, DROSHA, DTD1, DUS3L, DUSP14, DUSP15, DUSP19, DUSP8, DYNC1I2, DYNLRB1, DYNLT3, DYRK1A, DZIP1, EBAG9, ECHDC1, ECHDC2, ECHS1, EDA, EDIL3, EDNRA,
EDNRB, EEF1E1, EFHD1, EFR3A, EIF1AX, EIF1AY, EIF2B1, EIF2S2, EIF2S3, EIF2S3B, EIF3J, EIF3M, EIF4A1, EIF4A2, EIF4E, EIF4E3, EIF5, EIF5A2, ELAC1, ELMO1, ELOC, EMC4, EMC7, EML6, EMSY,
EMX2, ENAH, ENAM, ENTR1, EOGT, EPB41L2, EPCAM, EPDR1, EPG5, EPHA3, EPHA5, EPHA7, EPHX1, EPM2A, EPM2AIP1, EPS8, ERCC6L2, ERCC8, ERG28, ERGIC2, ERH, ERO1A, ETFA, ETFRF1, ETV5,
EVI2A, EVI5, EXOC4, EYA1, EZR, FAABTP, FAM120A, FAM120C, FAM135A, FAM149B1, FAM168A, FAM171B, FAM174A, FAM204A, FAM234B, FAM241B, FAM76B, FAM8A1, FAM91A1, FASTK, FBL, FBP2, FBXL16, FBXL2, FBXL3,
FBXL4, FBXO21, FBXO8, FBXW11, FBXW2, FDPS, FECH, FER, FERMT2, FGD6, FGF1, FGF13, FGF14, FGFR1OP2, FGFR2, FGFR3, FHL2, FIG4, FIRRE, FKBP1A, FKBP1C, FKBP5, FKRP, FMO2, FNIP1,
FOXK1, FOXK2, FOXP2, FRMD8, FRMD8P1, FRZB, FSCN1, FTH1, FUNDC1, FUS, FYRD1, FZD1, G3BP2, GABARAPL2, GABBR1, GABPB1, GABRA1, GABRA2, GABRA3, GABRA4, GABRA5, GABRB2, GABRB3, GABRG1, GABRG2,
GAD1, GALM, GALNT11, GAPDH, GART, GAS7, GATAD1, GATD1, GCLC, GCLM, GCNT2, GDAP2, GDI2, GEMIN8, GFM2, GFRA1, GFRA2, GGPS1, GHITM, GIN1, GJA1, GKN3P, GLCCI1, GLT8D2, GLUD1,
GLUD2, GLUL, GM2A, GMCL1, GMCL2, GNA12, GNAQ, GNB1, GNG10, GNG12, GNG2, GNPDA2, GNPNAT1, GNPTAB, GNPTG, GOLGA5, GOLGA7, GOLIM4, GOLPH3, GOLPH3L, GOLT1B, GOPC, GORAB, GORASP2, GPAM,
GPAT4, GPATCH11, GPATCH2, GPCPD1, GPD1, GPHN, GPM6B, GPN3, GPR137B, GPR146, GPR22, GPR37, GPR88, GPT2, GRIA4, GRID2, GRIK2, GRIN2A, GRIN3A, GRSF1, GSAP, GSKIP, GSPT1, GSTM1, GSTM2,
GSTM5, GSTZ1, GTF2I, GTF3C2, GTF3C6, GTPBP10, GTPBP2, GUCY1A1, GUCY1A2, GUCY1B1, GUF1, GULP1, GYG1, H2AC4, H2AC8, H2AJ, H3-3A, H3-5, H3C13, H3C14, H3C15, HACD3, HADH, HAPLN1, HBP1,
HCCS, HDAC4, HEATR5B, HECW1, HERC6, HERPUD1, HERPUD2, HHIP, HIBADH, HIF1A, HIGD1C, HIKESHI, HK1, HMBOX1, HNMT, HNRNPA1, HNRNPA1L2, HNRNPA1L3, HNRNPAB, HNRNPC, HNRNPCL1, HNRNPCL2, HNRNPCL4, HNRNPDL, HNRNPF,
HNRNPK, HNRNPLL, HNRNPU, HPCA, HPRT1, HPS3, HRH1, HSBP1, HSCB, HSD17B11, HSD17B12, HSD17B7, HSDL2, HUS1, HYOU1, IARS1, IARS2, ICA1, ID4, IDS, IDUA, IFNAR2, IFRD2, IFT25, IFT80,
IGFBP3, IGFBP4, IKBKB, IKZF5, IL12A, IL13RA1, IL15RA, IL18BP, IL1RAP, ILF2, ILF3, INMT, INPP1, INPP5K, INTS2, IPO9, IRAK1BP1, IRAK2, IRGM, ISCA1, ISCA2, ISCU, ISM1, ISOC1, ITFG1,
ITGA8, ITGB1, ITM2A, ITPKA, ITPR1, ITPRID2, ITSN1, IVNS1ABP, JAG1, JAK2, JAKMIP2, JAM2, JKAMP, JMJD6, KANSL1, KATNBL1, KBTBD8, KCNA4, KCNAB1, KCND3, KCNH5, KCNIP1, KCNIP2, KCNIP4, KCNJ3,
KCNQ3, KCNQ5, KCNV1, KCTD21, KCTD3, KCTD4, KCTD5, KDSR, KGD4, KIAA1143, KIAA1191, KIDINS220, KIF16B, KIF1A, KIF2A, KIF3C, KIFBP, KITLG, KLC1, KLF15, KLF3, KLHDC1, KLHL27, KLHL29, KPNA1,
KPNA3, KRAS, KRIT1, KRR1, KSR1, L3MBTL3, LAMP2, LAMTOR2, LANCL2, LAP3, LAPTM4A, LCA5, LEPR, LETMD1, LGALS8, LGI1, LHFPL2, LIMS1, LIN7C, LIPT2, LMBR1, LMBRD1, LMO7, LPGAT1, LRFN5,
LRIG1, LRP11, LRP1B, LRRC3B, LRRC57, LRRC58, LRRN1, LRRN3, LSM14A, LSS, LTBP4, LTN1, LUC7L2, LUM, LYPD6, LYPLA1, LYRM1, LYRM2, LYSMD4, LYST, LYZL6, LZTFL1, M6PR, MAGI1, MAGI2,
MAN1A2, MAP1LC3B, MAP1LC3B2, MAP2K1, MAP2K5, MAP4K5, MAP6D1, MAP7, MAPDA, MAPK1, MAPK14, MAPK6, MAPK8, MAPK8IP3, MAPK9, MAPRE1, MARCHF5, MARCKS, MATN2, MATR3, MAVS, MAX, MBD2, MBD5, MBIP,
MBNL2, MBP, MBTD1, MCC, MCCC1, MCCC2, MCTS1, MCU, MCUR1, MDP1, ME1, MED19, MED27, MED9, MEF2C, MEGF9, MEI4, MEIG1, MEMO1, MERTK, METAP1, METTL21A, METTL9, MFAP4, MFSD2A,
MFSD8, MGLL, MGRN1, MINDY3, MIRLET7D, MKNK1, MLLT10, MMAB, MMACHC, MMD, MMGT1, MOB4, MOBP, MORF4L1, MORF4L2, MOSPD2, MOSPD3, MPC1, MPDZ, MPHOSPH6, MPLKIP, MPV17, MRPL10, MRPL15, MRPL27,
MRPL3, MRPL30, MRPL36, MRPL40, MRPL42, MRPL49, MRPL50, MRPL57, MRPL9, MRPS14, MRPS2, MRPS23, MRPS5, MSANTD3-TMEFF1, MTA3, MTAP, MTCP1, MTDH, MTFMT, MTFR1L, MTHFD1L, MTHFD2L, MTMR1, MTMR2, MTPN,
MTTP, MTX2, MXI1, MYO10, MYO1B, MYO6, NABP1, NADK, NADK2, NAIF1, NALCN, NARF, NARS1, NBR1, NCALD, NCAPD3, NCK2, NCOA4, NCOA7, NDFIP1, NDP, NDRG3, NDUFA7, NDUFB4, NDUFC2,
NDUFC2-KCTD14, NEDD4, NEK6, NEO1, NET1, NEURL1, NFE2L2, NFIA, NFIC, NFKBIA, NFS1, NFU1, NFX1, NINJ2, NKX3-1, NMI, NMT1, NNT, NOL4, NOL8, NONO, NORAD, NPHP3, NPTN, NPTX1,
NPTXR, NPY5R, NR1D2, NR2C1, NR3C2, NRAS, NRBF2, NRG3, NSDHL, NSUN4, NSUN6, NT5C3A, NTAN1, NTAQ1, NTRK3, NUCKS1, NUCLEOLIN, NUDCD1, NUDT15, NUDT19, NUDT4, NUMB, NUP160, NUP42, NUP88,
NUS1, NUTF2, NXF1, NXPH1, NXT2, OAZ1, OAZ2, OCIAD2, ODR4, OGA, OGT, OLA1, OLFML3, OPA1, OPRL1, OPRM1, OR51B4, OR51B6, OR51E2, ORAI2, OSBPL10, OSGEPL1, OSGIN2, OTUB2, OTUD4,
OXR1, OXSM, P2RY12, P2RY14, PABPC1, PABPC3, PAFAH1B1, PAFAH1B2, PAICS, PAK1, PAK5, PANK2, PAPOLA, PAPSS1, PAQR5, PAQR8, PARP16, PARP6, PARVG, PAXIP1, PBX1, PC, PCCB, PCDH10, PCDHA1,
PCDHA10, PCDHA11, PCDHA13, PCDHA2, PCDHA3, PCDHA4, PCDHA5, PCDHA6, PCDHA7, PCDHA8, PCDHA9, PCDHAC1, PCDHAC2, PCF11, PCGF6, PCLO, PCM1, PCNT, PCNX1, PCSK2, PDCD6IP, PDCL, PDE10A, PDE4B, PDE6D,
PDE7A, PDGFD, PDHA1, PDHA2, PDHX, PDIK1L, PDSS1, PDZD11, PEG3, PELI1, PER3, PEX11B, PEX19, PEX3, PFKP, PGAM5, PGGT1B, PGRMC1, PHF2, PHF24, PHF6, PHOSPHO2, PHTF1, PIANP, PIGK,
PIGL, PIGP, PIGQ, PIGX, PIP4K2C, PITPNA, PITPNM2, PITRM1, PJA1, PJA2, PKIA, PKP2, PLA2G15, PLA2G7, PLAGL1, PLCB1, PLCB4, PLCH1, PLCL1, PLD1, PLEK, PLEKHA2, PLEKHA3, PLEKHF1, PLEKHH2,
PLP1, PLPP1, PLPP5, PLPPR5, PLSCR3, PLXNC1, PMM2, PMS2, PNISR, PNN, PNO1, POC5, POFUT2, POGK, POLD4, POLE4, POLR1D, POLR3C, POLR3E, POLR3K, POMC, PPARG, PPAT, PPM1A, PPM1B,
PPP1R12A, PPP1R14B, PPP1R2, PPP1R2B, PPP1R2P1, PPP1R3C, PPP1R3G, PPP2CB, PPP2R2B, PPP3CA, PPP3R1, PPT1, PRAF2, PRCP, PRDM8, PRDX1, PREP, PREPL, PRIM2, PRIMPOL, PRKAB1, PRKAB2, PRKAG2, PRKAR1B, PRKCB,
PRKCE, PRKCG, PRKD1, PRL, PRP4K, PRPS1, PRPS2, PRPSAP2, PRR16, PSEN1, PSMA1, PSMD11, PSMD8, PSME3, PSMF1, PSMG2, PSPH, PTBP1, PTDSS2, PTP4A1, PTPDC1, PTPN12, PTPN13, PTPN2, PTPRD,
PTPRK, PTPRN2, PTPRT, PTPRZ1, PTS, PUM2, PUS7L, PWP1, PYROXD2, QPCT, QPCTL, QTMAN, RAB10, RAB11A, RAB14, RAB18, RAB1A, RAB23, RAB27B, RAB28, RAB31, RAB40A, RAB40AL, RAB40B, RAB5B,
RAB6A, RAB6C, RAB6D, RAB7A, RABGAP1L, RAC1, RAC3, RAD21, RAD23A, RAD52, RAF1, RALGAPA1, RALYL, RAMAC, RAMACL, RANBP1, RANBP3L, RANBP6, RANBP9, RAP1B, RAP1BL, RAP1GAP2, RAPGEF4, RASA1, RASGRF2,
RASGRP1, RASSF3, RBBP4, RBBP6, RBBP7, RBIS, RBKS, RBL2, RBM18, RBM22, RBM4, RBM4B, RCAN1, RCBTB2, RCOR3, RDH10, RDH16, RECQL, RELCH, RFNG, RGCC, RGMB, RGS16, RGS19, RGS4,
RGS5, RHOA, RIC3, RIDA, RIMKLB, RIMS1, RIPK2, RNASEH1, RNF11, RNF111, RNF112, RNF114, RNF115, RNF121, RNF13, RNF14, RNF141, RNF157, RNF187, RNF2, RNF38, RNF4, RNF41, RNF5, RNF7,
RNGTT, RNLS, RNPC3, ROCK1, RORA, RORB, RP2, RPA2, RPE, RPEL1, RPF1, RPF2, RPL12, RPL18, RPL34, RPL4, RPL7A, RPLP0, RPLP0P6, RPP14, RPP30, RPP40, RPS6KB1, RPS7, RPS9,
RRAGD, RRAS2, RREB1, RRM2B, RRP1, RSL1D1, RSRC2, RSRP1, RTN3, RTN4, RTN4IP1, RUFY2, RUNX1, RUSC1, RYR2, RYR3, SAMD8, SAP18, SAR1B, SARAF, SAV1, SCAMP1, SCAMP4, SCAMP5, SCCPDH,
SCD, SCEL, SCN2A, SCN2B, SCN3B, SCN8A, SCP2, SCRN1, SDC1, SDC2, SDCBP, SDHAF2, SDHAF4, SDHC, SEC24B, SEC61A2, SEC62, SEC63, SEH1L, SEL1L, SELENOI, SELENOK, SELENOP, SELENOT, SENP2,
SEPHS1, SEPTIN8, SERF2, SERINC1, SERINC3, SERINC5, SERP1, SERPINI1, SESN1, SET, SETDB2, SETSIP, SF3B1, SF3B2, SF3B6, SFT2D1, SGCB, SGCD, SGCE, SGIP1, SGK1, SGK3, SGMS1, SGMS2, SGPP1,
SH3BGRL, SH3GL2, SH3RF1, SHMT1, SHROOM2, SIAH1, SIGMAR1, SIRPA, SIRPB1, SIRPG, SIRT2, SKAP2, SLAIN1, SLC14A1, SLC16A4, SLC18A2, SLC19A2, SLC1A3, SLC1A4, SLC20A2, SLC22A5, SLC25A11, SLC25A13, SLC25A17, SLC25A18,
SLC25A27, SLC25A46, SLC25A5, SLC27A1, SLC2A1, SLC2A14, SLC2A3, SLC30A6, SLC30A7, SLC31A1, SLC35A1, SLC35A2, SLC35A3, SLC35F4, SLC37A3, SLC38A9, SLC39A10, SLC39A11, SLC39A12, SLC40A1, SLC41A3, SLC49A4, SLC4A4, SLC60A1, SLC6A1,
SLC6A8, SLC71A1, SLC8A1, SLIT1, SLIT2, SLITRK1, SLK, SMAD2, SMAP1, SMARCAD1, SMC2, SMIM15, SMIM3, SMIM30, SMN1, SMN2, SMNDC1, SMO, SMS, SMU1, SMYD1, SNAP23, SNAPC3, SNAPIN, SNN,
SNRNP27, SNRPB2, SNRPC, SNRPN, SNU13, SNURF, SNX10, SNX12, SNX15, SNX2, SNX5, SORBS2, SOS2, SOX21, SP100, SP140, SP140L, SPCS1, SPCS2, SPDYA, SPHKAP, SPIN1, SPIRE1, SPMIP8, SPPL3,
SPRN, SPRY1, SPRYD7, SPTLC1, SRD5A3, SREK1IP1, SRGN, SRI, SRP19, SRP72, SRPRB, SRR, SRSF1, SRSF10, SRSF11, SRSF2, SRSF6, SS18, SSBP1, SSBP2, SSR1, SSR4, SST, SSX2IP, ST13,
ST13P4, ST13P5, ST3GAL2, ST3GAL4, ST3GAL6, STAG1, STAG2, STAMBP, STARD3NL, STAT1, STAU1, STEEP1, STK25, STK3, STRAP, STRN3, STX17, STX18, STX1B, STX7, SUCLG2, SULT4A1, SUMO2, SUN1, SUOX,
SUPT20H, SYBU, SYN3, SYNJ2BP, SYNPR, SYPL1, SYT1, SYT11, SYTL2, TAF12, TAF9, TANK, TAOK1, TAPBPL, TAPT1, TBC1D14, TBC1D15, TBC1D19, TBC1D23, TBC1D9, TBK1, TBL1X, TBL1Y, TCEA1, TCEAL8,
TCERG1, TCF12, TCF25, TEF, TENM1, TEX261, TEX55, TFIP11, THAP12, THNSL1, THTPA, THUMPD3-AS1, THYN1, TIA1, TIAM2, TIMM8A, TIMP3, TIPRL, TJP1, TLCD1, TLK1, TLR8, TM9SF2, TM9SF3, TMBIM4,
TMCC3, TMCO1, TMCO6, TMED2, TMED5, TMED7, TMED7-TICAM2, TMEFF1, TMEFF2, TMEM100, TMEM106B, TMEM125, TMEM126A, TMEM126B, TMEM129, TMEM131, TMEM14A, TMEM158, TMEM165, TMEM209, TMEM216, TMEM237, TMEM245, TMEM248, TMEM278,
TMEM33, TMEM38A, TMEM38B, TMEM59L, TMEM60, TMEM70, TMEM9, TMEM9B, TMOD2, TMT1A, TNFRSF21, TNPO2, TOGARAM1, TOLLIP, TOM1L2, TOMM20, TOMM22, TOMM70, TOR1AIP2, TPBG, TPM3, TPMT, TPP1, TPR, TPRKB,
TRA2B, TRAK1, TRAPPC11, TRAPPC12, TRAPPC2, TRAPPC3, TRAPPC6B, TRIM2, TRIM23, TRIM32, TRIM35, TRIM37, TRIM44, TRMT13, TRMT2A, TRPC1, TRPM7, TRUB1, TSC22D1, TSC22D3, TSPAN2, TSPAN3, TSPAN7, TSPYL1, TSPYL4,
TSPYL6, TTC14, TTC7B, TTC8, TTI2, TTYH1, TUBB2A, TUBB2B, TUBG1, TUBG2, TUBGCP5, TUG1, TUSC3, TWF1, TWSG1, TXNDC5, TXNDC9, TXNIP, U2SURP, UBA3, UBAC2, UBASH3A, UBE2A, UBE2D2, UBE2D3,
UBE2G1, UBE2G2, UBE2I, UBE2J1, UBE2Q1, UBE2W, UBQLN1, UBR1, UBR3, UBXN2B, UBXN8, UCHL3, UFD1, UGCG, UGP2, UGT8, UHRF2, ULK1, ULK2, UMAD1, UNC50, UNC80, UPRT, UQCRB, UQCRFS1,
UQCRFS1P1, USP15, USP2, USP22, USP33, USP45, USP54, USP9X, USP9Y, UTP6, UVRAG, VAMP1, VAMP2, VAMP3, VAMP7, VAPA, VCAM1, VCAN, VCL, VEGFA, VEGFD, VHL, VMA21, VMP1, VOPP1,
VPS13A, VPS25, VPS26B, VPS29, VPS33A, VPS35, VPS39, VPS50, VPS54, VSNL1, VSTM2A, VWA3A, WASF2, WASF3, WBP4, WDR1, WDR17, WDR19, WDR20, WDR26, WDR36, WDR37, WDR41, WDR48, WDR5,
WDR55, WDR70, WDR77, WEE1, WIPF1, WIPF2, WLS, WSB2, WWP1, XDH, XPR1, XRN2, YAF2, YIPF4, YPEL5, YRDC, YTHDF1, YTHDF3, YWHAG, YWHAQ, YWHAZ, ZBTB14, ZC4H2, ZCCHC14, ZCCHC9,
ZDHHC13, ZDHHC20, ZEB2, ZFAND2A, ZFHX4, ZFP37, ZFYVE16, ZFYVE21, ZFYVE27, ZKSCAN1, ZKSCAN8, ZMYM3, ZNF136, ZNF146, ZNF189, ZNF207, ZNF24, ZNF248, ZNF260, ZNF266, ZNF280C, ZNF287, ZNF316, ZNF318, ZNF333,
ZNF365, ZNF397, ZNF446, ZNF561, ZNF562, ZNF655, ZNF670, ZNF689, ZNF706, ZNF771, ZNHIT3, ZNRF1, ZRANB1, ZRSR2, ZRSR2P1, ZSCAN26, ZWILCH, ZWINT
